Gene list: CPC017 ASC 24H-salsolinol hydrobromide-10.0
Species: Homo sapiens
Database: Enrichr library LINCS L1000 Chem Pert
Set type: genes differentially expressed after treatment with a drug or compound
Resource: https://clue.io/

Up-regulated or higher (41):
ABCC8, ALG12, ANAPC5, ASAP2, ATP2B1, CDC16, CLEC16A, CLN8, CLPTM1, CTBP2, DLD, DTNA, EXT1, FOXC2, GNA15, HAVCR1, HOMER2, HSPA1L, HUNK, IGHM, ITIH3, LGI1, LOX, MLX, NOX4,
NOX5, NRXN3, OGFOD1, PDS5A, PHC1, PPIC, QKI, RB1, SCYL3, TAF5, TALDO1, TANC2, TJAP1, UBR7, WASF3, ZNF821

Down-regulated or lower (43):
- APOC4 (apolipoprotein C4)
- IKBKB (inhibitor of nuclear factor kappa B kinase subunit beta)
- TBC1D31 (TBC1 domain family member 31)
- HESX1 (HESX homeobox 1)
- MAMLD1 (mastermind like domain containing 1)
- ASGR2 (asialoglycoprotein receptor 2)
- TARBP1 (tRNA guanosine 2 -O-methyltransferase TARBP1)
- EHMT1 (euchromatic histone lysine methyltransferase 1)
- BLOC1S1 (biogenesis of lysosomal organelles complex 1 subunit 1)
- KLF3-AS1 (KLF3 antisense RNA 1)
- IGFBP1 (insulin like growth factor binding protein 1)
- DOK4 (docking protein 4)
- BLVRA (biliverdin reductase A)
- CHI3L1 (chitinase 3 like 1)
- HGF (hepatocyte growth factor)
- CD8B (CD8 subunit beta)
- EHD1 (EH domain containing 1)
- HADHB (hydroxyacyl-CoA dehydrogenase trifunctional multienzyme complex subunit beta)
- BIN1 (bridging integrator 1)
- AMPH (amphiphysin)
- FAM163A (family with sequence similarity 163 member A)
- BRCA2 (BRCA2 DNA repair associated)
- CEP83 (centrosomal protein 83)
- BRF1 (BRF1 general transcription factor IIIB subunit)
- CDC14B (cell division cycle 14B)
- HTR3A (5-hydroxytryptamine receptor 3A)
- RETREG2 (reticulophagy regulator family member 2)
- BFAR (bifunctional apoptosis regulator)
- IFNA2 (interferon alpha 2)
- SBSPON (somatomedin B and thrombospondin type 1 domain containing)
- DENR (density regulated re-initiation and release factor)
- RAB27A (RAB27A, member RAS oncogene family)
- CENPM (centromere protein M)
- ATXN7L1 (ataxin 7 like 1)
- AP3S2 (adaptor related protein complex 3 subunit sigma 2)
- AUP1 (AUP1 lipid droplet regulating VLDL assembly factor)
- BLNK (B cell linker)
- DTNB (dystrobrevin beta)
- SLC25A16 (solute carrier family 25 member 16)
- BABAM2 (BRISC and BRCA1 A complex member 2)
- BCAT2 (branched chain amino acid transaminase 2)
- IKBKE (inhibitor of nuclear factor kappa B kinase subunit epsilon)
- CLEC4M (C-type lectin domain family 4 member M)
